Organism: Homo sapiens
Source: Enrichr library LINCS L1000 Chem Pert
Set type: genes differentially expressed after treatment with a drug or compound
Resource: https://clue.io/

Up-regulated or higher (64):
CDKN1C, ITGB4, DCUN1D4, AAK1, EP300, SLC38A1, CD81, ANKRD36BP2, AKAP9, ANKRA2, CLN3, GRM1, AURKB, MELK, ABCA1, FGFR3, FOXC2, ANKRD12, BSPRY, NTRK2, HSP90B1, ADCYAP1, APC2, ESR1, RHOV,
TJAP1, CRKL, IGHM, POLD4, LYRM1, DICER1, BCAN, ALDOB, ATP2B2, AKAP8L, BPESC1, MLN, APOO, HSPH1, CAPRIN1, FBXL12, ENTPD6, DERA, ACO2, SYNGR3, CCNF, UTP14A, ARF4, NREP, ZNF586,
CACFD1, CLEC16A, PHGDH, CASKIN2, PKP3, CLCC1, PODNL1, EZH2, TMEM267, TFDP1, CEP97, PTK2B, CFH, ERGIC3

Down-regulated or lower (52):
CASP10, P2RY2, DOCK9, WASHC3, COL4A3, APMAP, ASS1, CLN3, SNHG20, PPP2R5D, TMEM230, ZSCAN18, CALHM2, CD3E, ENPP1, ZWILCH, TANC2, H4C4, ASIC2, ODAD2, ICAM1, AURKA, ZSCAN5A, ZXDB, PTPRJ,
ANAPC5, ATP2B1, CDC14B, IDH3A, PHKB, HLA-DRA, ARHGAP35, ASMT, GRM5, DYRK1B, ADAMTS7, TAX1BP1, COPE, PTPN13, CALM1, TAF6, ZXDC, LIG3, ZSWIM1, TLE6, ZWINT, TALDO1, COPS8, KLHL9, IGFBP1,
SPAG7, FERMT2

Gene set: CPC002 HCC515 6H-parthenolide-10.0
